# CPC006 OV7 6H-phorbol-12-myristate-13-acetate (pma)-10.0

Organism: Homo sapiens
Source: Enrichr library LINCS L1000 Chem Pert
Set type: genes differentially expressed after treatment with a drug or compound
Resource: https://clue.io/

Up-regulated or higher (139):
AMIGO2, RNGTT, AGL, ERG, CIB2, NPAS1, WSB2, EPB41L3, RETREG2, EN2, EDDM3A, CARMIL1, ARHGEF6, B4GALT4, KIF18B, ATP11A, KIF20A, ITM2B, TM4SF1, ILK, EHD1, CHMP1B, HSD17B11, OAT, CEP131,
ASIC2, DLEC1, ARHGAP28, CMAS, CUL9, NOS3, TANC2, LARP1, APEH, CNMD, TERF2IP, PPM1G, DHRS7, PLS1, HTR5A, PNLIPRP2, EMC7, ANKRD17, GINS4, CHMP6, AKR1B1, CDKN1C, ATP2B1, ALDH3A1, HLTF,
F11R, ATP5F1D, GABRA3, GFAP, CCDC15, EPHA3, ZNF451, ATXN2L, ST3GAL6, LRRC14, FZD3, DIPK2B, HNRNPAB, CEP57, HDAC6, NR0B1, CCL11, MYBL2, MVB12B, ATF1, ATP2C1, CENPS, AGO2, ARL4D, CALM1,
ATXN10, EIF4E, CNPY2, KAT6A, WDR26, CLN8, KIRREL1, ARHGAP19, ATP1A1, CD4, CTBP1, GTF2H2B, PMPCA, ITGA2B, GPD2, PNMA2, CD3G, KRT4, HNRNPH3, HOXB8, C5, CEP72, FBXW10B, NR3C1, KIF5C,
BICD2, NR2F6, BCKDK, PPIL2, FBLN1, NPTN, CTBP2, DNAL4, GLUL, ITGB3, CASP1, HNF4G, PTK2B, NUP62, IGFBP1, CLDN7, CCND2, YJU2, UTP14A, LAMA1, WNT7A, CCDC106, AP3S2, REEP4, NOP14-AS1,
NPTX1, BRS3, CCND1, POLD4, NOSIP, HNRNPH2, APPBP2, BCL10, PSMD9, AQP1, RUSF1, CA4, CALU, OR2B2

Down-regulated or lower (70):
- PIN1 (peptidylprolyl cis/trans isomerase, NIMA-interacting 1)
- IGFALS (insulin like growth factor binding protein acid labile subunit)
- OGT (O-linked N-acetylglucosamine (GlcNAc) transferase)
- ZNHIT2 (zinc finger HIT-type containing 2)
- CHIC2 (cysteine rich hydrophobic domain 2)
- CPNE6 (copine 6)
- WASF3 (WASP family member 3)
- CCNC (cyclin C)
- KCNS3 (potassium voltage-gated channel modifier subfamily S member 3)
- CAPZB (capping actin protein of muscle Z-line subunit beta)
- DNPH1 (2'-deoxynucleoside 5'-phosphate N-hydrolase 1)
- ACTL7A (actin like 7A)
- LSR (lipolysis stimulated lipoprotein receptor)
- NPAS2 (neuronal PAS domain protein 2)
- SHB (SH2 domain containing adaptor protein B)
- AICDA (activation induced cytidine deaminase)
- BFAR (bifunctional apoptosis regulator)
- TAF6 (TATA-box binding protein associated factor 6)
- GYS1 (glycogen synthase 1)
- MAPKAPK5 (MAPK activated protein kinase 5)
- DPY19L2P2 (DPY19L2 pseudogene 2)
- CRB1 (crumbs cell polarity complex component 1)
- LDHC (lactate dehydrogenase C)
- EPB41L1 (erythrocyte membrane protein band 4.1 like 1)
- CD7 (CD7 molecule)
- COPB2 (coat protein complex I subunit beta 2)
- CORO1A (coronin 1A)
- PTMA (prothymosin alpha)
- PSME2 (proteasome activator subunit 2)
- PPP1R13L (protein phosphatase 1 regulatory subunit 13 like)
- FPGS (folylpolyglutamate synthase)
- C6orf62 (chromosome 6 open reading frame 62)
- RRN3 (RNA polymerase I transcription factor RRN3)
- GNRHR (gonadotropin releasing hormone receptor)
- ARFGAP1 (ARF GTPase activating protein 1)
- ACRV1 (acrosomal vesicle protein 1)
- NR4A2 (nuclear receptor subfamily 4 group A member 2)
- KNOP1 (lysine rich nucleolar protein 1)
- ZNF783 (zinc finger protein 783)
- ZNF79 (zinc finger protein 79)
- TWF2 (twinfilin actin binding protein 2)
- DMAC2 (distal membrane arm assembly component 2)
- KYAT3 (kynurenine aminotransferase 3)
- ACTR5 (actin related protein 5)
- FGA (fibrinogen alpha chain)
- PPWD1 (peptidylprolyl isomerase domain and WD repeat containing 1)
- IGF2R (insulin like growth factor 2 receptor)
- IL17RC (interleukin 17 receptor C)
- CDH2 (cadherin 2)
- ISL1 (ISL LIM homeobox 1)
- ZNHIT6 (zinc finger HIT-type containing 6)
- IDH3G (isocitrate dehydrogenase (NAD(+)) 3 non-catalytic subunit gamma)
- SERPINA6 (serpin family A member 6)
- CPSF7 (cleavage and polyadenylation specific factor 7)
- AKAP9 (A-kinase anchoring protein 9)
- EHBP1 (EH domain binding protein 1)
- NPR2 (natriuretic peptide receptor 2)
- CMA1 (chymase 1)
- ARTN (artemin)
- CACNA1I (calcium voltage-gated channel subunit alpha1 I)
- AMELY (amelogenin Y-linked)
- GAD2 (glutamate decarboxylase 2)
- TADA3 (transcriptional adaptor 3)
- GPRASP3 (G protein-coupled receptor associated sorting protein family member 3)
- DENR (density regulated re-initiation and release factor)
- EDA (ectodysplasin A)
- ZNHIT3 (zinc finger HIT-type containing 3)
- CEP97 (centrosomal protein 97)
- ZNF787 (zinc finger protein 787)
- TMEM258 (transmembrane protein 258)
